Paternal Overdiet Intergenerational Transmission GSE132521 1
Mus musculus, Enrichr library RNAseq Automatic GEO Signatures Mouse

Study: GSE132521
Set type: genes differentially expressed between conditions of a GEO RNA-seq study

Up-regulated or higher (250):
Lgalsl Elovl3 Fam171a2 Rps18-ps6 Plac9 Csad Gm10221 Ago4 Rps18-ps5 Rnf125 Abtb2 Dtx4 Gm12481 Ndrg1 Adgrf5 Gem Gm7993 Ndufc1 C2cd4d Dnmt3b Fam167b Exd1 Bmal1 Aard Chka
Rspo3 Anxa3 Hjv Tek Acaa1b Npr1 Abcc9 Cpox Flt1 Kcnd1 Ahctf1 Zfhx4 Irf2bp2 Cdkn1a Serpinh1 Gm43302 Chrna1 Sco2 Chchd10 Tbca Marchf1 Angptl6 Lum Eif5b Cry1
Pxdn Clec14a Itga9 Gm8893 Ncbp2as2 Gngt1 Elk3 Rnaseh2c Dab2 Nfil3 Cited2 Rpl37rt Fdx1 Gm37102 Scand1 Cd38 Bgn Arhgap31 Tars1 Colec10 Svip Ccnd2 Fcgr2b Ogn Gatm
Ednra Ets1 Col14a1 Tubb2a Pmepa1 Avpr1a Degs1l Rnaset2a Gm10177 Net1 Plvap Btg1 Gstm4 Mthfr Pakap Nr2f6 Tmem160 Gm9625 Maf Tmem65 Sparc Lrfn3 Plscr4 Ltb4r2 Adgrg3
Exoc3l2 Jam2 2300009A05Rik Coq8a Pde3a Rfx4 Tmie Dpysl2 Gm10382 Gm4956 Adgrl4 Gm10600 Rps23-ps1 Gm13889 Tmem238 Asb13 Slc4a10 Ndufa1 Rps28 Rpl28-ps1 Acot1 Cnn2 Srgn Peg3 Psmc3ip
Slc30a10 Pin4-ps Arrdc3 Tgif1 Nrxn1 Rcn1 Igfbp7 Ypel2 Wrnip1 Slc18b1 Trmt112-ps2 Zfp979 Wipf1 Atp5me Vtcn1 Pdgfra Rpl36a-ps2 Cd33 Higd1a Tpm4 Ptprb Zfp354c Cpeb2 Nrxn2 Skil
Heph Ccl2 Mthfd2l Cpeb4 Cd93 Fabp4 Dnah8 Gm17936 Plxnc1 Plpp1 Reln Itga8 Cd300lg Kdr Zfp36l1 Nhsl1 Rpl39 Lnx2 Gm13370 Nid1 Oit3 Leap2 Ppp1r3c Ndufa3 Gm10240
Itpripl2 Podxl Zfp771 Sox18 Cox5a Pnrc1 Spon2 Tmem204 Atp5mj Slc45a3 Epb41l2 Dennd2b Mtmr4 H2aj Gask1a Ubc Cd209b Rab9b Dse Tgfb1 Clpx Cyyr1 Adam23 Dcn Fam171a1
Mapk15 Gm4332 Wdr37 Ednrb Tfpi Cd55 Rcn3 Fscn1 Col6a3 Bmp5 Malsu1 Insig2 Mup21 Pam Sema6b Nedd4l Aqp1 Zfp428 Gbp6 Rpl31-ps8 Mpzl1 Rasgrp3 Mmrn2 Dynll2 Adamtsl2
Sphk2 Gpihbp1 Pdk4 Efemp1 Tbx20 Eps8 Bok Tymp Gja1 Pim1 Htatip2 Gm7536 Eno1b 1110065P20Rik Hspb1 Dnase1l3 Marcksl1 Ackr5 Bik Ramp2 AC132444.6 Icam2 Calcrl Gucy1a1 Bltp1

Down-regulated or lower (250):
2900026A02Rik, A930033H14Rik, Aacs, Abcg5, Abcg8, Abhd2, Acot3, Acy1, Adam11, Adarb1, Agpat1, Ak2, Ak4, Akr1e1, Alas1, Alb, Aldh1b1, Alkbh4, Ang, Ank3, Ankrd27, Anks4b, Anpep, Apoa5, Aqp11,
Por, Arg1, Arhgap26, As3mt, Atp1a1, Atp1b1, Atxn10, Azin2, B4galt5, BC089597, Bcat2, C3, Ccnd1, Ccne1, Cdk18, Cfb, Cfi, Chchd5, Chlsn, Ciart, Clmn, Clu, Cnot12, Coro7, Cpsf4,
Cpt1a, Cyb561, Cyp21a1, Cyp2a12, Cyp2a5, Cyp2d12, Cyp2g1, Cyp7a1, D630045J12Rik, Dbp, Dynlt1b, Dynlt1f, Eef2k, Eepd1, Efhd2, Efna3, Eme2, Enpp2, Hlf, Epha1, Fads2, Fads3, Fam20c, Fam81a, Fbl,
Fbp1, Fbxo34, Fetub, Fga, Fgb, Fgfrl1, Flvcr2, Foxa3, Gcnt2, Gm10163, Gm12503, Gm13408, Gm13508, Gm14046, Gm17060, Gm17450, Gm17971, Gm3687, Gm5513, Gm5643, Gm6136, Gm8203, Gna12, Gnat1, Gpr146,
Gpt2, Grem2, Gria3, Grk3, Gsap, Gss, Gusb, Gys2, H2-K1, Hba-a2, Hhipl2, Hmgb1-ps6, Hmgcr, Homer2, Hp, Hpx, Hs6st1, Hsf4, Iah1, Igfbp4, Igsf8, Itih4, Kalrn, Klf15, Kng1,
Kng2, Lcat, Lcn2, Lrg1, Lsm7, Ltbr, Mafb, Man2b2, Map2k3, Marveld1, Mat1a, Mbl2, Mcm10, Med16, Med25, Mfsd2a, Mical3, Mrgpre, Mt1, Mt2, Mup14, Mup16, Myo18a, Naa60, Nadsyn1,
Narf, Ncor2, Neu1, Ngef, Nnmt, Noct, Nop2, Nop56, Nrg4, Nup50, Oaf, Orm2, Otoa, P2ry2, Pcsk4, Pdcd11, Pde10a, Per2, Per3, Pex26, Pfkfb3, Pik3ap1, Pla1a, Plbd2, Plpp2,
Plxnb1, Ppl, Pprc1, Prg4, Prtn3, Psmb10, Pzp2, Qsox1, Rbck1, Rbp1, Rhbdd2, Ripk2, Rnaset2b, Rnf19b, RP23-234F23.1, Rpl15, Rpl31, Rpl7a-ps12, Rplp0, S1pr5, Saa1, Saa2, Scarb1, Sec31a, Serpina10,
Serpina6, Serping1, Sipa1l2, Slc12a4, Slc20a1, Slc25a10, Slc25a25, Slc26a1, Slc35a4, Slc35b2, Slc38a3, Slc39a13, Slc43a1, Slc5a6, Slc66a1, Smpd3, Smyd1, Snrpn, Srebf1, Srrm4, St3gal3, Steap4, Stk35, Sult5a1, Syne3,
Tbc1d16, Tbc1d20, Tbrg4, Tdrp, Tef, Tff1, Tgtp1, Thrsp, Tmco4, Tmem176a, Tmem176b, Tmem41a, Tomm40, Tor1a, Tram2, Trf, Trim8, Tspan4, Ttc7, Urad, Usp2, Vtn, Zfp609, Zfp612, Zfp629
